# Cell-essential genes from a targeted transcription factor screen in NCI-H526

Organism: Homo sapiens
Source: BioGRID ORCS
Library: CRISPRn Targeted Transcription Factor Domain Library (Vakoc, 2018) (CRISPRn, knockout, Cas9)
Format: Pool, negative selection
Genes scored: 1427
Analysis: Log2 Fold Change (L2FC)
Hit criterion: Score.1 (CRISPR Score (CS)) < -1.5
Study: Tarumoto Y (2018), PMID 29526696

this is not a genome-wide screen; the authors screened a targeted transcription factor domain library in AML versus non-AML cells

Hits (81):
- POU2F3 (POU class 2 homeobox 3): CRISPR Score (CS) -7.06
- ATF4 (activating transcription factor 4): CRISPR Score (CS) -6.42
- MYCN (MYCN proto-oncogene, bHLH transcription factor): CRISPR Score (CS) -6.42
- FOXM1 (forkhead box M1): CRISPR Score (CS) -6.28
- MYB (MYB proto-oncogene, transcription factor): CRISPR Score (CS) -6.01
- THAP1 (THAP domain containing 1): CRISPR Score (CS) -5.45
- TERF2 (telomeric repeat binding factor 2): CRISPR Score (CS) -4.95
- SOX9 (SRY-box transcription factor 9): CRISPR Score (CS) -4.82
- CTCF (CCCTC-binding factor): CRISPR Score (CS) -4.36
- YY1 (YY1 transcription factor): CRISPR Score (CS) -4.19
- SRF (serum response factor): CRISPR Score (CS) -3.98
- TTF1 (transcription termination factor 1): CRISPR Score (CS) -3.93
- NRF1 (nuclear respiratory factor 1): CRISPR Score (CS) -3.9
- ZNF143 (zinc finger protein 143): CRISPR Score (CS) -3.87
- ZPR1 (ZPR1 zinc finger): CRISPR Score (CS) -3.86
- YBX1 (Y-box binding protein 1): CRISPR Score (CS) -3.73
- E2F3 (E2F transcription factor 3): CRISPR Score (CS) -3.62
- ZBTB11 (zinc finger and BTB domain containing 11): CRISPR Score (CS) -3.59
- SNAPC4 (small nuclear RNA activating complex polypeptide 4): CRISPR Score (CS) -3.56
- NFYC (nuclear transcription factor Y subunit gamma): CRISPR Score (CS) -3.54
- GABPA (GA binding protein transcription factor subunit alpha): CRISPR Score (CS) -3.53
- SMARCE1 (SWI/SNF related BAF chromatin remodeling complex subunit E1): CRISPR Score (CS) -3.41
- HINFP (histone H4 transcription factor): CRISPR Score (CS) -3.36
- THAP11 (THAP domain containing 11): CRISPR Score (CS) -3.36
- MAX (MYC associated transcriptional regulator X): CRISPR Score (CS) -3.34
- CEBPZ (CCAAT enhancer binding protein zeta): CRISPR Score (CS) -3.28
- SOX4 (SRY-box transcription factor 4): CRISPR Score (CS) -3.26
- NFYA (nuclear transcription factor Y subunit alpha): CRISPR Score (CS) -3.16
- FOXD4L5 (forkhead box D4 like 5): CRISPR Score (CS) -3.16
- THAP12 (THAP domain containing 12): CRISPR Score (CS) -3.09
- CDC5L (cell division cycle 5 like): CRISPR Score (CS) -2.99
- FOXD4L1 (forkhead box D4 like 1): CRISPR Score (CS) -2.98
- ZNF207 (zinc finger protein 207): CRISPR Score (CS) -2.89
- ZBTB17 (zinc finger and BTB domain containing 17): CRISPR Score (CS) -2.86
- PLAGL2 (PLAG1 like zinc finger 2): CRISPR Score (CS) -2.7
- E2F1 (E2F transcription factor 1): CRISPR Score (CS) -2.5
- SETDB1 (SET domain bifurcated histone lysine methyltransferase 1): CRISPR Score (CS) -2.46
- ZNF707 (zinc finger protein 707): CRISPR Score (CS) -2.42
- ZNF407 (zinc finger protein 407): CRISPR Score (CS) -2.31
- ZBTB37 (zinc finger and BTB domain containing 37): CRISPR Score (CS) -2.28
- RORC (RAR related orphan receptor C): CRISPR Score (CS) -2.27
- PRDM15 (PR/SET domain 15): CRISPR Score (CS) -2.22
- FOXD4L6 (forkhead box D4 like 6): CRISPR Score (CS) -2.22
- HMX2 (H6 family homeobox 2): CRISPR Score (CS) -2.17
- USF2 (upstream transcription factor 2, c-fos interacting): CRISPR Score (CS) -2.11
- ASCL2 (achaete-scute family bHLH transcription factor 2): CRISPR Score (CS) -2.07
- ZNF691 (zinc finger protein 691): CRISPR Score (CS) -2.04
- ZBTB44 (zinc finger and BTB domain containing 44): CRISPR Score (CS) -2.01
- PIAS3 (protein inhibitor of activated STAT 3): CRISPR Score (CS) -2
- POU5F1 (POU class 5 homeobox 1): CRISPR Score (CS) -1.99
- ARNT (aryl hydrocarbon receptor nuclear translocator): CRISPR Score (CS) -1.94
- SUB1 (SUB1 regulator of transcription): CRISPR Score (CS) -1.91
- MTF1 (metal regulatory transcription factor 1): CRISPR Score (CS) -1.9
- E4F1 (E4F transcription factor 1): CRISPR Score (CS) -1.89
- HOXD10 (homeobox D10): CRISPR Score (CS) -1.86
- ZNF335 (zinc finger protein 335): CRISPR Score (CS) -1.84
- ZBTB7B (zinc finger and BTB domain containing 7B): CRISPR Score (CS) -1.8
- RUNX2 (RUNX family transcription factor 2): CRISPR Score (CS) -1.79
- NFYB (nuclear transcription factor Y subunit beta): CRISPR Score (CS) -1.79
- ARID1A (AT-rich interaction domain 1A): CRISPR Score (CS) -1.78
- CREB3L4 (cAMP responsive element binding protein 3 like 4): CRISPR Score (CS) -1.77
- PATZ1 (POZ/BTB and AT hook containing zinc finger 1): CRISPR Score (CS) -1.73
- ZMIZ1 (zinc finger MIZ-type containing 1): CRISPR Score (CS) -1.73
- GATAD2B (GATA zinc finger domain containing 2B): CRISPR Score (CS) -1.72
- ZZZ3 (zinc finger ZZ-type containing 3): CRISPR Score (CS) -1.7
- ZNF48 (zinc finger protein 48): CRISPR Score (CS) -1.68
- TFDP1 (transcription factor Dp-1): CRISPR Score (CS) -1.66
- MYBL2 (MYB proto-oncogene like 2): CRISPR Score (CS) -1.65
- TFAM (transcription factor A, mitochondrial): CRISPR Score (CS) -1.65
- NANOG (Nanog homeobox): CRISPR Score (CS) -1.63
- GTF3A (general transcription factor IIIA): CRISPR Score (CS) -1.6
- UBTF (upstream binding transcription factor): CRISPR Score (CS) -1.59
- ZNF410 (zinc finger protein 410): CRISPR Score (CS) -1.57
- USF1 (upstream transcription factor 1): CRISPR Score (CS) -1.57
- ZSCAN1 (zinc finger and SCAN domain containing 1): CRISPR Score (CS) -1.57
- TCF12 (transcription factor 12): CRISPR Score (CS) -1.56
- HOXB7 (homeobox B7): CRISPR Score (CS) -1.56
- HOXB2 (homeobox B2): CRISPR Score (CS) -1.54
- POU4F1 (POU class 4 homeobox 1): CRISPR Score (CS) -1.53
- CDX2 (caudal type homeobox 2): CRISPR Score (CS) -1.51
- TERF1 (telomeric repeat binding factor 1): CRISPR Score (CS) -1.5

Cells: NCI-H526 (Lung Cancer Cell Line)
Setup: Timecourse, 12 Doublings
Phenotype: cell proliferation
